Set: TMEM33
Organism: Homo sapiens
Source: Harmonizome dataset CM4AI KOLF21J CRISPRi Gene Perturbation Atlas
Set type: gene perturbation
Association: gene-gene perturbation associations by differential expression of gene A following perturbation of gene B
Measurement: gene expression by RNA-seq
transmembrane protein 33.  (NCBI Entrez Gene Database, 55161)

Increased expression (234):
PPP1R14C, BHLHA9, LOC124906892, ALPK2, CTSS, GPR26, NGB, SIGLEC1, CYP27B1, IRF8, SLC22A24, GPD1, LOC124900192, MUCL3, NR1H4, SQOR, CARD9, HSP90AB1, C1orf105, KCNE4, TRPV5, REN, NUGGC, SLC30A2, HCRTR1,
DNASE1L2, CELA3B, ZNF467, TM4SF20, OR2AG1, GJB2, KCNJ5, TYRP1, GNAT3, MPO, FAM9B, BOLA2, METTL21C, TWIST1, ANXA2R, NEUROD2, ICAM2, ANXA1, TMEM132C, PRR29, MS4A15, SLC28A2, KIF19, F2, OC90,
COPZ2, GNG13, GSTT2, SDSL, SPMIP11, IL1R2, C6, SAA4, NR0B1, S100G, SLC12A5, BARHL1, TPTE, FAM131C, KL, IMPG1, CCDC9B, IRAG2, EIF2S3B, GNGT2, GPR33, MGAT4D, MIOX, OR52E5, TACSTD2,
DNASE2B, SLFN11, INHBB, SELPLG, OR5H2, FAM167A, SCGN, SLC26A1, SCN2B, LAPTM5, SIX2, TPBGL, HPR, CCR6, TUBA3E, FOXD1, ATP13A5, RS1, HINT1, TAS2R38, SDR9C7, SEC14L3, DNAJB13, IL9R, TMEM132D,
GAL3ST2, APOF, APOH, FBXO39, PDCD1LG2, OR6X1, OR9Q1, GABRD, TEX12, IL12A, ZNF679, OR5B2, PRSS57, PLCD4, C8B, ERICH3, EXTL1, ISLR, CCL15, IFITM5, SOSTDC1, PCDHGA2, TTC9B, CCDC27, HUS1B,
APOC2, FAM177B, TPSG1, ASTL, PRSS2, BTNL3, ADGRA1, SYCE1, GP2, PSG2, TMIGD3, LGALS12, FADS6, CMPK2, ADRA1B, GPR45, NPAS4, SERPINB3, RNF222, GRAPL, LRRC74A, SCN3A, IFNE, PTPN7, TBC1D26,
MAGEA12, ST18, BRDT, LRRC38, CCDC166, NUTM2A, NLRP7, MST1R, AKIRIN1, FRMPD2, SOBP, KRT8, RNF6, KRT222, ARL8A, CD63, NUMB, DERA, MED1, PEX5L, RUSC2, AMER1, ZNF614, ZNF641, MT2A,
WNT4, FER1L6, VWC2L, CIROZ, SIAH3, VPREB3, LOC105378220, TARBP1, ARHGAP20, ZC3H13, CRLF1, NPIPB7, RPL7A, CEP57L1, SPATA16, RPS15A, TSG101, CSAG1, MYO7A, USP50, SLC35F6, SOX7, SUSD3, TMA16, FBXO3,
ZNF232, IGDCC4, ZBTB39, FIBP, ZMIZ2, MCRS1, PON1, SERF1A, SPAM1, SLCO1C1, PICALM, SLC4A3, ATF4, NRIP1, GPS1, ZNF18, CRIP1, P4HTM, H4C3, SS18, TMEM230, TMEM258, GPHRB, CHMP6, PPP1R12C,
SPCS2, ZNF395, TNFAIP3, NLE1, COX7C, WDR70, SCMH1, AS3MT, MRPS11

Decreased expression (114):
- NUDT19 (nudix hydrolase 19)
- ZPBP (zona pellucida binding protein)
- ALOX12B (arachidonate 12-lipoxygenase, 12R type)
- SERPINF2 (serpin family F member 2)
- SCN2A (sodium voltage-gated channel alpha subunit 2)
- NELL1 (neural EGFL like 1)
- PAX6 (paired box 6)
- EXOC1L (exocyst complex component 1 like)
- FREM2 (FRAS1 related extracellular matrix 2)
- PLAC1 (placenta associated 1)
- MPL (MPL proto-oncogene, thrombopoietin receptor)
- MYO1A (myosin IA)
- NLRP3 (NLR family pyrin domain containing 3)
- KCNH3 (potassium voltage-gated channel subfamily H member 3)
- FGF16 (fibroblast growth factor 16)
- AGR2 (anterior gradient 2, protein disulphide isomerase family member)
- NLRC4 (NLR family CARD domain containing 4)
- TINCR (TINCR ubiquitin domain containing)
- VSTM2A (V-set and transmembrane domain containing 2A)
- GUCY1A1 (guanylate cyclase 1 soluble subunit alpha 1)
- NECTIN4 (nectin cell adhesion molecule 4)
- SIM1 (SIM bHLH transcription factor 1)
- WDR93 (WD repeat domain 93)
- ARMC12 (armadillo repeat containing 12)
- STARD6 (StAR related lipid transfer domain containing 6)
- ZNF575 (zinc finger protein 575)
- LOC107986837 (uncharacterized LOC107986837)
- PCDHA1 (protocadherin alpha 1)
- CAPN14 (calpain 14)
- FPR1 (formyl peptide receptor 1)
- TNFRSF6B (TNF receptor superfamily member 6b)
- RSPH10B2 (radial spoke head 10 homolog B2)
- LMOD3 (leiomodin 3)
- IL18 (interleukin 18)
- MAB21L2 (mab-21 like 2)
- P2RX3 (purinergic receptor P2X 3)
- PRTN3 (proteinase 3)
- CLEC4G (C-type lectin domain family 4 member G)
- GOLGA6C (golgin A6 family member C)
- EIF4E1B (eukaryotic translation initiation factor 4E family member 1B)
- TCAP (titin-cap)
- MOG (myelin oligodendrocyte glycoprotein)
- CITED1 (Cbp/p300 interacting transactivator with ED-rich tail 1)
- ESPNL (espin like)
- ZNF169 (zinc finger protein 169)
- MARCHF10 (membrane associated ring-CH-type finger 10)
- VPS26A (VPS26 retromer complex component A)
- HEATR6 (HEAT repeat containing 6)
- KCNH4 (potassium voltage-gated channel subfamily H member 4)
- ACAN (aggrecan)
- COL6A2 (collagen type VI alpha 2 chain)
- RAB35 (RAB35, member RAS oncogene family)
- CLPP (caseinolytic mitochondrial matrix peptidase proteolytic subunit)
- SBF1 (SET binding factor 1)
- OSBP2 (oxysterol binding protein 2)
- GFOD2 (Gfo/Idh/MocA-like oxidoreductase domain containing 2)
- TMEM33 (transmembrane protein 33)
- NKPD1 (NTPase KAP family P-loop domain containing 1)
- LOC390937
- TNS1-AS1 (TNS1 antisense RNA 1)
- CDCA5 (cell division cycle associated 5)
- ALKBH4 (alkB homolog 4, lysine demethylase)
- BRWD3 (bromodomain and WD repeat domain containing 3)
- DAAM2 (dishevelled associated activator of morphogenesis 2)
- LRRC69 (leucine rich repeat containing 69)
- PHC1 (polyhomeotic homolog 1)
- MARCHF5 (membrane associated ring-CH-type finger 5)
- HK2 (hexokinase 2)
- MYL3 (myosin light chain 3)
- PLEKHN1 (pleckstrin homology domain containing N1)
- CFAP52 (cilia and flagella associated protein 52)
- SLC35F2 (solute carrier family 35 member F2)
- RFFL (ring finger and FYVE like domain containing E3 ubiquitin protein ligase)
- BLOC1S1 (biogenesis of lysosomal organelles complex 1 subunit 1)
- PIRT (phosphoinositide interacting regulator of transient receptor potential channels)
- TTLL2 (tubulin tyrosine ligase like 2)
- NR1I2 (nuclear receptor subfamily 1 group I member 2)
- MBLAC1 (metallo-beta-lactamase domain containing 1)
- DNASE2 (deoxyribonuclease 2, lysosomal)
- SYCE3 (synaptonemal complex central element protein 3)
- HAVCR2 (hepatitis A virus cellular receptor 2)
- TPP2 (tripeptidyl peptidase 2)
- FLNC (filamin C)
- GTSF1 (gametocyte specific factor 1)
- UBE2U (ubiquitin conjugating enzyme E2 U)
- OR6A2 (olfactory receptor family 6 subfamily A member 2)
- JSRP1 (junctional sarcoplasmic reticulum protein 1)
- MED13L (mediator complex subunit 13L)
- ANXA9 (annexin A9)
- PALM2AKAP2 (PALM2 and AKAP2 fusion)
- STX6 (syntaxin 6)
- ATP6V1A (ATPase H+ transporting V1 subunit A)
- TACR3 (tachykinin receptor 3)
- GNAO1 (G protein subunit alpha o1)
- TRIOBP (TRIO and F-actin binding protein)
- ZNF473 (zinc finger protein 473)
- SMAGP (small cell adhesion glycoprotein)
- SNU13 (small nuclear ribonucleoprotein 13)
- PPM1H (protein phosphatase, Mg2+/Mn2+ dependent 1H)
- MRTFA (myocardin related transcription factor A)
- ELL3 (elongation factor for RNA polymerase II 3)
- TBC1D17 (TBC1 domain family member 17)
- OSGEPL1 (O-sialoglycoprotein endopeptidase like 1)
- UBXN2A (UBX domain protein 2A)
- DIP2A (DIP2 acetate--CoA ligase A)
- DEF6 (DEF6 guanine nucleotide exchange factor)
- LINC02762 (long independently transcribed non-coding RNA 2762)
- TBC1D14 (TBC1 domain family member 14)
- ZBTB5 (zinc finger and BTB domain containing 5)
- HS6ST2 (heparan sulfate 6-O-sulfotransferase 2)
- TGS1 (trimethylguanosine synthase 1)
- DMTF1 (cyclin D binding myb like transcription factor 1)
- ATP5MF (ATP synthase membrane subunit f)
- TFAP4 (transcription factor AP-4)
